Gallic acid (hydrate)_hTERT-HPNE
Homo sapiens, Harmonizome dataset Tahoe Therapeutics Tahoe 100M Perturbation Atlas

Gallic acid (hydrate) perturbation in hTERT-HPNE cell line (Tahoe Therapeutics)

Set type: drug perturbation
Association: gene-drug perturbation associations by differential expression of gene following drug perturbation
Measurement: gene expression by RNA-seq

Increased expression (100):
- STC1 (stanniocalcin 1)
- INHBA (inhibin subunit beta A)
- VIM (vimentin)
- ASPH (aspartate beta-hydroxylase)
- TPT1 (tumor protein, translationally-controlled 1)
- MT2A (metallothionein 2A)
- TMSB10 (thymosin beta 10)
- CXCL8 (C-X-C motif chemokine ligand 8)
- RPL23 (ribosomal protein L23)
- HSP90B1 (heat shock protein 90 beta family member 1)
- SGIP1 (SH3GL interacting endocytic adaptor 1)
- DST (dystonin)
- JARID2 (jumonji and AT-rich interaction domain containing 2)
- FNDC3B (fibronectin type III domain containing 3B)
- HMGA2 (high mobility group AT-hook 2)
- B2M (beta-2-microglobulin)
- RPS12 (ribosomal protein S12)
- MYO10 (myosin X)
- HLA-A (major histocompatibility complex, class I, A)
- ZSWIM6 (zinc finger SWIM-type containing 6)
- FMNL2 (formin like 2)
- PLOD2 (procollagen-lysine,2-oxoglutarate 5-dioxygenase 2)
- UACA (uveal autoantigen with coiled-coil domains and ankyrin repeats)
- ERO1A (endoplasmic reticulum oxidoreductase 1 alpha)
- AKAP12 (A-kinase anchoring protein 12)
- BNIP3L (BCL2 interacting protein 3 like)
- NPM1 (nucleophosmin 1)
- ENO1 (enolase 1)
- HSP90AB1 (heat shock protein 90 alpha family class B member 1)
- RPS3 (ribosomal protein S3)
- RPS8 (ribosomal protein S8)
- NUCKS1 (nuclear casein kinase and cyclin dependent kinase substrate 1)
- ALCAM (activated leukocyte cell adhesion molecule)
- TRIO (trio Rho guanine nucleotide exchange factor)
- VCL (vinculin)
- HIVEP2 (HIVEP zinc finger 2)
- FAM13A (family with sequence similarity 13 member A)
- RUNX1 (RUNX family transcription factor 1)
- PITPNC1 (phosphatidylinositol transfer protein cytoplasmic 1)
- PRELID2 (PRELI domain containing 2)
- LOX (lysyl oxidase)
- ZBTB20 (zinc finger and BTB domain containing 20)
- PRKG1 (protein kinase cGMP-dependent 1)
- NALF1 (NALCN channel auxiliary factor 1)
- ZBTB38 (zinc finger and BTB domain containing 38)
- CEMIP (cell migration inducing hyaluronidase 1)
- ETS1 (ETS proto-oncogene 1, transcription factor)
- P4HA1 (prolyl 4-hydroxylase subunit alpha 1)
- HSP90AA1 (heat shock protein 90 alpha family class A member 1)
- HDAC9 (histone deacetylase 9)
- ELL2 (elongation factor for RNA polymerase II 2)
- ITGA2 (integrin subunit alpha 2)
- EXOC4 (exocyst complex component 4)
- ITGB1 (integrin subunit beta 1)
- COL8A1 (collagen type VIII alpha 1 chain)
- LDHA (lactate dehydrogenase A)
- MAP4K4 (mitogen-activated protein kinase kinase kinase kinase 4)
- TGFBI (transforming growth factor beta induced)
- MMAB (metabolism of cobalamin associated B)
- COL4A1 (collagen type IV alpha 1 chain)
- GLIS3 (GLIS family zinc finger 3)
- SFPQ (splicing factor proline and glutamine rich)
- RPLP0 (ribosomal protein lateral stalk subunit P0)
- EHBP1 (EH domain binding protein 1)
- ATP2B1 (ATPase plasma membrane Ca2+ transporting 1)
- KCNMA1 (potassium calcium-activated channel subfamily M alpha 1)
- TOP2A (DNA topoisomerase II alpha)
- MBD5 (methyl-CpG binding domain protein 5)
- LAMC1 (laminin subunit gamma 1)
- TFPI (tissue factor pathway inhibitor)
- IGFBP7 (insulin like growth factor binding protein 7)
- CALU (calumenin)
- RPL9 (ribosomal protein L9)
- RPS17 (ribosomal protein S17)
- ANKRD12 (ankyrin repeat domain 12)
- RPL26 (ribosomal protein L26)
- RPL11 (ribosomal protein L11)
- CALM1 (calmodulin 1)
- CANX (calnexin)
- PCBP3 (poly(rC) binding protein 3)
- DDX5 (DEAD-box helicase 5)
- RPL34 (ribosomal protein L34)
- SEMA5A (semaphorin 5A)
- RPL21 (ribosomal protein L21)
- RPL18 (ribosomal protein L18)
- MARCKS (myristoylated alanine rich protein kinase C substrate)
- PDE4D (phosphodiesterase 4D)
- CALM2 (calmodulin 2)
- S100A9 (S100 calcium binding protein A9)
- MMP12 (matrix metallopeptidase 12)
- CLIC4 (CLIC family member 4)
- ATP13A3 (ATPase 13A3)
- CDK6 (cyclin dependent kinase 6)
- ZFP36L1 (ZFP36 like 1 zinc finger CCCH-type)
- ATRX (ATRX chromatin remodeler)
- MAGI2 (membrane associated guanylate kinase, WW and PDZ domain containing 2)
- FNIP1 (folliculin interacting protein 1)
- TMOD3 (tropomodulin 3)
- ATXN1 (ataxin 1)
- SON (SON DNA and RNA binding protein)

Decreased expression (100):
FN1 COL1A1 GAPDH ACTG1 P4HB LOXL2 KIAA1549L ATP1B3 ADGRB3 FTH1 SERPINE1 TPM4 ARHGAP21 POLR2A CCND1 PPFIA1 IGF2 SPARC COL1A2 PKM EEF2 FLNA ATP5F1B PDGFRB RPS16
RAB6A ADAMTS16 GPHN P4HA2 DUSP10 KLF7 SEPTIN9 BRD2 LIMS1 PABPC1 MICAL2 HSPA9 SLC8A1 NEDD4 HSPB6 HAS2 PPIB SPRED2 MEF2D RHOA AAK1 IARS1 TIMP1 RBMX G0S2
ECE1 CHCHD2 MAP4K5 MYH9 MEIS1 CD44 COL6A2 RTN4 PRRX1 UBC EMP1 DCBLD2 GLI2 VEGFA IL33 PRPF8 MON2 ATXN2 ARPC2 SMAP2 COL5A3 NID2 IFIT2 HSPG2 BRAF
PGM3 FRMPD4 MARCHF7 ZMYND8 MAX CCNK PER1 FTL WARS1 EGFR KMT2E SOCS5 RPS15 KPNB1 MAP2K1 SEPTIN11 XPO6 MARK4 GRN TUBB6 UGCG MAP4K3 SLC2A1 SCAF11 PPP1R18
